# BHMT2

Organism: Homo sapiens
Source: CM4AI KOLF21J CRISPRi Gene Perturbation Atlas, Harmonizome

Up-regulated genes (252):
ABCD2, ABHD17A, ABRA, ACBD5, ACP4, ADAD2, ADAM20, ADIPOQ, AKR1C2, AMH, ANKRD30A, ANKRD52, ANKS4B, APLNR, ARCN1, B4GALNT1, BCL2L15, BGN, BRD7, BRK1, BTN2A2, BTNL8, BYSL, C10orf67, C12orf71,
C1orf141, C8orf88, CA6, CACNG3, CALB2, CALR3, CASP4, CCDC17, CCDC27, CCDC42, CCNJL, CD22, CD86, CD8B, CDH22, CENPX, CFAP141, CFAP157, CFAP52, CHAC1, CHRM4, CHRNA1, CHURC1, CIMAP2, CIMIP2C,
CLCF1, CLNK, CLUL1, CNTF, CNTFR, CNTLN, CNTNAP2, COLEC10, COXFA4L3, CPB1, CUEDC1, CXCL1, CYBB, CYP24A1, CYP2C19, CYS1, DAPK3, DEPP1, DES, DMPK, DMRTA1, DNAAF6, DQX1, DSG4, ELAVL4,
ELOA2, EMC4, EPHB3, ERLN, ESR1, F2RL3, FAM237B, FAM9C, FBXW10B, FGD1, FGFBP1, FXYD7, GATA6, GLIPR1L2, GMFG, GNAT1, GOLGA6A, GOPC, GPNMB, GPR155, GPR78, GRIA1, GSTA4, GSTT2, GSTT2B,
HLA-DMB, HNRNPL, HSBP1L1, HSD3B1, HSD3B7, IFNGR2, IFT122, ITGA10, JCHAIN, JPH3, JUP, KCNC2, KIF11, KLF2, KLHL41, KLHL7, KLK15, KRT3, KRT80, LCN12, LGALS14, LHB, LMBR1L, LMOD2, LMOD3,
LRP5, LRRC15, LRRC46, LRRC70, LRTM2, LRTM3, LYL1, MC5R, MESP1, METTL14, MGAM2, MPIG6B, MSRB2, MTRR, MYH11, MYH13, MZT2B, NDOR1, NEURL1B, NPIPB15, NR2F6, NSD1, NUDT18, NUGGC, NUPR1,
OIT3, OLFM4, OOSP1, OR52P1, P2RY8, PAX3, PCDHA1, PDCD1, PECAM1, PHGR1, PI16, PITX2, PLA2G6, POLE2, POLG, POLR2E, POPDC2, PPID, PRB1, PRDM7, PRELP, PRH2, PROS1, PSCA, PTK6,
PTPN22, PWP2, RAD51AP2, REXO5, RIIAD1, RNASE7, RNF225, RPS3, RRH, S100A14, SFT2D1, SH3TC2, SLC10A6, SLC22A11, SLC22A25, SLC22A7, SLC25A45, SLC28A3, SLC39A12, SLC52A1, SLC9A3, SNAP29, SOSTDC1, SPAAR, SPAG8,
SPATS1, SPDYE8, SPINT4, SPMAP1, SPTBN2, SRL, SSTR4, ST3GAL6, ST6GALNAC1, ST7, STARD6, STOM, STX3, STX4, SUPT4H1, SYT5, TAS2R31, TEX36, THEMIS, THSD8, TIGD1, TMC2, TMEM176A, TMEM255A, TMOD4,
TNFRSF13B, TNFSF13B, TNNI3, TOGARAM2, TPTE, TRAPPC3L, TRIM24, TRPC5OS, TSPAN8, TTC9B, UNC45B, USP48, VEZT, VIT, WEE2, WFDC10A, WFDC13, WFDC6, ZBTB10, ZC3H11C, ZC3H11D, ZNF541, ZNF683, ZNF705A, ZNF75A,
ZPLD1, ZXDA
